Organism: Homo sapiens
Source: Harmonizome dataset NIBR DRUG-seq U2OS MoA Box Gene Expression Profiles
Set type: drug perturbation
Association: gene-drug perturbation associations by differential expression of gene following drug perturbation
Measurement: gene expression by RNA-seq

Increased expression (2):
TNNT1, MYL2

Gene set: AE-95-ZK81_0.1uM
Dose=0.1uM, Domperidone, Dopamine Receptor Antagonists targeting DRD2, DRD3 (Novartis, 3151)
Link: https://pubchem.ncbi.nlm.nih.gov/compound/3151
